Organism: Homo sapiens
Source: Enrichr library LINCS L1000 Chem Pert
Set type: genes differentially expressed after treatment with a drug or compound
Resource: https://clue.io/

Up-regulated or higher (40):
ZZEF1, ZNHIT1, EXT1, WNT7A, NPFFR1, ZNF93, ZRSR2, POLR1HASP, MEIS3P1, CASP1, ATP6V1E1, BIRC3, PRKCI, NOX4, ZZZ3, NBR1, PIGF, LOX, BEX4, DTNA, ISL1, ZNF84, NR3C1, ZNF839, WSB2,
ZNRF4, CALU, ZP2, APEH, ZPBP, HAVCR1, NR3C2, INTS9, FZD9, MRPL15, ITGBL1, CEP104, LGI1, COX7B, ATP2B1

Down-regulated or lower (44):
ABCA8, ADM, APMAP, APOC4, ARIH2, ASGR2, ATP2B2, BABAM2, BCKDK, BMP7, BRCA2, CD84, CDC14B, CEP83, CORIN, CPNE6, CUL4B, ELF5, ENPP1, ESRRA, ETV4, FAM120A, FAM13A, FGFR2, FLT1,
GNPDA1, HDGFL3, HLA-DRA, HMBS, OPLAH, OXCT1, PAX8, PIN1, PMM2, RAI14, RECK, TMCO1, TMEM230, TRPM3, TSPAN6, ZMIZ1, ZNF586, ZSCAN5A, ZSWIM1

Gene set: CPC007 PC3 24H-jas07 005-10.0
